LMNB1
Homo sapiens, CM4AI KOLF21J CRISPRi Gene Perturbation Atlas, Harmonizome

Up-regulated genes (249):
GPM6A, OR10A6, TSEN15, PI16, OLFML1, GPD1, VSTM2A, RTP1, PTGER2, KPNA7, CALHM5, HCST, CLU, COL5A3, CCN5, TFEC, PRSS37, RBM24, CIROP, NOMO1, AMY1A, MYZAP, KCNK3, UBL4B, PABPC1L2A,
GPR17, MUC5B, ITPRID1, SLC5A11, GDPD5, ANKRD30BL, MROH2A, DNAJB13, HOXC6, TAT, SFTPB, LRCH3, TTC39C, OR3A1, NDRG1, C13orf42, CIBAR2, POU2AF1, SLC39A7, GNGT2, SLC46A2, JOSD2, LRRC3C, TRIM15, MSANTD5,
STKLD1, FNDC8, ACY3, FOXD1, TYR, HLA-DQB1, CCNB3, AZIN2, TRIM74, ABHD16B, COCH, BHLHE40, GJB5, CES4A, LOC124903233, SCAF11, MEPE, WFDC13, METTL2B, ZNF345, MTURN, RFPL2, PPP1R14D, C17orf75, ITPR3,
CMKLR1, CYP4F12, KLRF1, MAMDC4, YAF2, IL17REL, ZFR2, FRMPD1, VSIG10L2, CDH19, SLITRK1, OAT, TCF21, SLC5A7, LCN15, YBX3, GATA3, THRAP3, HNF1A, ARHGAP30, AKNAD1, STRC, MAP3K19, OR52E5, ABCA12,
ELAVL4, BIRC3, EXOC1L, LRRC23, CD300LF, HES2, GRHL1, SCML2, CCDC60, C11orf97, DGAT2L6, AGPAT1, TMEM271, GNAI2, SPATA3, FBXO39, ZNF491, MLC1, CYP4B1, ZNF717, CX3CL1, CCR7, TGM3, KCNJ8, LMBR1L,
TEX19, LOC107986837, SMIM43, GART, CARD14, GPR26, GPR85, YARS2, NUTM2A, ITLN2, KCNH3, CBY2, TMEM40, TREX2, IFIT1B, IFIT2, GPR35, ACTG1, SIX6, CATSPERD, LGALS14, ABCA13, RIMBP2, CHRNB3, MMP3,
FOXB2, MYOM3, LMX1A, CKM, FLVCR1, MUC6, FBXO47, CEP20, HTR3C, SMPD1, MAP3K7CL, BTF3L4, KLF1, CCNA1, PSTPIP2, ACE, FIMP1, HTD2, C19orf67, RGMA, PDYN, SBNO1, TRMT2A, SBK2, SPINT4,
SMIM35, IRF8, GMCL1, CFB, ANKRD55, CXCL2, CNTFR, TICAM1, CPLX1, ABHD1, COL22A1, PDP1, BCS1L, SEPTIN12, LGALS12, ATP2C2, CYP2J2, TNNI1, LPA, LAPTM5, SNRPA1, GATB, DCAF4L1, OR2AG1, HTR6,
RLBP1, ITGAD, RRP1, ZNF775, PLET1, GSC2, GTF2E2, PRR20G, ESPNL, ST6GALNAC1, ISLR, PWWP2A, FZD9, GFRA4, UNKL, HHIPL2, PDAP1, BTNL2, WNT10B, EMP1, RGCC, TOPAZ1, CRISP3, CIMIP7, HMGCLL1,
SARAF, LY6G5C, SERPIND1, IL27, TMEM217, CNGB3, ANXA8, LSM1, UGT1A8, GCSAM, SMIM22, HILPDA, ACTA2, FNIP1, F2, NKX2-5, RGSL1, TBX20, TAS1R3, CDK20, DPY19L3, CYP2D6, ETNPPL, PAX3
